Organism: Homo sapiens
Source: Harmonizome dataset Carcinogenome Chemical Perturbation Carcinogenicity Signatures
Set type: small molecule perturbation
Association: gene-small molecule perturbation associations by differential expression of gene following small molecule perturbation
Measurement: gene expression by L1000 assay

Increased expression (10):
DCUN1D4 UBE2A DHX29 SCFD1 BRCA1 NPTN CCDC169-SOHLH2 EZH2 ZIC1 EAPP

Decreased expression (9):
PSMD10 MT1X CXADR ASAH1 CD58 AKR7A2 COG2 AKR7A3 CSGALNACT1

Set: CRCGN015_HEPG2_48H:L10
resorcinol 97.3 um perturbation at 48 h in HEPG2 (Carcinogenome)
